CPC002 HA1E 24H-BRD-K78633253-10.0
Homo sapiens, Enrichr library LINCS L1000 Chem Pert

Set type: genes differentially expressed after treatment with a drug or compound
Resource: https://clue.io/

Up-regulated or higher (86):
- PATJ (PATJ crumbs cell polarity complex component)
- TOX4 (TOX high mobility group box family member 4)
- CTNNAL1 (catenin alpha like 1)
- UBR7 (ubiquitin protein ligase E3 component n-recognin 7)
- NBR1 (NBR1 autophagy cargo receptor)
- SLC27A3 (solute carrier family 27 member 3)
- NFKBIB (NFKB inhibitor beta)
- HAVCR1 (hepatitis A virus cellular receptor 1)
- CXCR4 (C-X-C motif chemokine receptor 4)
- ARSD (arylsulfatase D)
- CPD (carboxypeptidase D)
- PHKA1 (phosphorylase kinase regulatory subunit alpha 1)
- MOG (myelin oligodendrocyte glycoprotein)
- TJAP1 (tight junction associated protein 1)
- TAPBPL (TAP binding protein like)
- KDM6A (lysine demethylase 6A)
- ACTL7A (actin like 7A)
- ANKRA2 (ankyrin repeat family A member 2)
- LDLRAP1 (low density lipoprotein receptor adaptor protein 1)
- PRPF4 (pre-mRNA splicing tri-snRNP complex factor PRPF4)
- DNMT1 (DNA methyltransferase 1)
- ARHGEF12 (Rho guanine nucleotide exchange factor 12)
- TAFAZZIN (tafazzin, phospholipid-lysophospholipid transacylase)
- NCR3 (natural cytotoxicity triggering receptor 3)
- PTMA (prothymosin alpha)
- ETS1 (ETS proto-oncogene 1, transcription factor)
- ATP1B1 (ATPase Na+/K+ transporting subunit beta 1)
- BRD3OS (BRD3 opposite strand)
- HACL2 (2-hydroxyacyl-CoA lyase 2)
- LIN7A (lin-7 cell polarity scaffold A)
- NRG1 (neuregulin 1)
- XPNPEP1 (X-prolyl aminopeptidase 1)
- TRAPPC6A (trafficking protein particle complex subunit 6A)
- BAHCC1 (BAH domain and coiled-coil containing 1)
- ADCY9 (adenylate cyclase 9)
- ARID4B (AT-rich interaction domain 4B)
- SMC3 (structural maintenance of chromosomes 3)
- ZNF10 (zinc finger protein 10)
- TXNRD1 (thioredoxin reductase 1)
- DYNC1LI2 (dynein cytoplasmic 1 light intermediate chain 2)
- MTMR7 (myotubularin related protein 7)
- IL27RA (interleukin 27 receptor subunit alpha)
- MARS1 (methionyl-tRNA synthetase 1)
- PPIC (peptidylprolyl isomerase C)
- TGFBR2 (transforming growth factor beta receptor 2)
- YME1L1 (YME1 like 1 ATPase)
- CCDC30 (coiled-coil domain containing 30)
- TGFB2 (transforming growth factor beta 2)
- ABR (ABR activator of RhoGEF and GTPase)
- KLHL9 (kelch like family member 9)
- PCNA (proliferating cell nuclear antigen)
- PGAM1 (phosphoglycerate mutase 1)
- IMPG1 (interphotoreceptor matrix proteoglycan 1)
- MAP2K2 (mitogen-activated protein kinase kinase 2)
- ITSN1 (intersectin 1)
- LMX1B (LIM homeobox transcription factor 1 beta)
- MEAK7 (MTOR associated protein MEAK7)
- NR4A2 (nuclear receptor subfamily 4 group A member 2)
- KIF22 (kinesin family member 22)
- RBKS (ribokinase)
- AOX1 (aldehyde oxidase 1)
- WSB1 (WD repeat and SOCS box containing 1)
- ETF1 (eukaryotic translation termination factor 1)
- RB1 (RB transcriptional corepressor 1)
- PRPSAP2 (phosphoribosyl pyrophosphate synthetase associated protein 2)
- ATF1 (activating transcription factor 1)
- MEIS3P1 (Meis homeobox 3 pseudogene 1)
- GRK6 (G protein-coupled receptor kinase 6)
- LPAR2 (lysophosphatidic acid receptor 2)
- IGHMBP2 (immunoglobulin mu DNA binding protein 2)
- CEP76 (centrosomal protein 76)
- ITGB1BP1 (integrin subunit beta 1 binding protein 1)
- KCNQ1 (potassium voltage-gated channel subfamily Q member 1)
- IGHM (immunoglobulin heavy constant mu)
- CYP2E1 (cytochrome P450 family 2 subfamily E member 1)
- DTNA (dystrobrevin alpha)
- TAF4 (TATA-box binding protein associated factor 4)
- PPIA (peptidylprolyl isomerase A)
- PAH (phenylalanine hydroxylase)
- FASTKD5 (FASTK mitochondrial RNA regulator 5)
- PLXNB2 (plexin B2)
- TNFAIP8 (TNF alpha induced protein 8)
- TBC1D1 (TBC1 domain family member 1)
- PCLAF (PCNA clamp associated factor)
- KIAA0894
- NPRL3 (NPR3 like, GATOR1 complex subunit)

Down-regulated or lower (50):
ALPL GUCY1B1 NMT1 FAM163A C6orf62 CYP2A7 CAPRIN1 BBX CDC5L ZNF862 SGCB DEXI FMO2 ASGR2 AURKA CD6 CEP83 PRKAR1B GYS1 ALDH18A1 GPATCH8 DNAJC4 FN1 CPS1-IT1 AKR1C1
HSD17B12 DENR BHMT2 CPS1 ADCY2 AGA RAB27A DSCR4 CALCOCO1 SPX GUCY1B2 HADHB ARTN ACTL8 ZBTB35 CENPM ANGPTL2 IKBKE AMPD2 ATG12 ALDH1L1 PRKAR1A CRB1 ABCA5 DHRS2
